# PRPF3

Organism: Homo sapiens
Source: Harmonizome dataset CM4AI KOLF21J CRISPRi Gene Perturbation Atlas
Set type: gene perturbation
Association: gene-gene perturbation associations by differential expression of gene A following perturbation of gene B
Measurement: gene expression by RNA-seq

pre-mRNA processing factor 3. The removal of introns from nuclear pre-mRNAs occurs on complexes called spliceosomes, which are made up of 4 small nuclear ribonucleoprotein (snRNP) particles and an undefined number of transiently associated splicing factors. This gene product is one of several proteins that associate with U4 and U6 snRNPs. Mutations in this gene are associated with retinitis pigmentosa-18. [provided by RefSeq, Jul 2008] (NCBI Entrez Gene Database, 9129)

Increased expression (375):
MEI4 RAB19 EYS MAP7D1 BOLA2B HYAL1 STRIP2 ZBTB40 SLC25A43 BCS1L GSTM3 CCL5 CACNG5 UCP1 LRCH4 CACNA1F LYVE1 SMIM10L2B SYBU HAVCR2 PLEKHG4 ELF3 ALK GRHL3 ALDH4A1
ASB15 CARD14 SMN2 RFESD ZNF491 RXFP1 DUS3L ZNF205 AGMAT MADD RSPO4 MOCS3 FAM86B2 KDM6B KCNMB3 SLC44A3 GNAZ SPEG MTX3 PGBD4 CHD1L NOP9 NRXN2 FBXL12 SPR
PLXNA4 MPP1 OSMR HACD4 OLFML2B IL23A ELL3 ACTR8 ZNF345 CCDC85A TGFB3 UNC45A TNFAIP3 SUSD2 PDE3A B3GALNT1 HPGD HAPLN4 FBXW9 TNS3 RGPD4 FTCD MYRFL PARP12 WDR90
KIF27 RHOJ SRC SAXO5 CRPPA STN1 SGF29 WARS1 GSDME BTBD8 OTOG CAPN5 PUS10 VGLL3 TNNC1 EDARADD ACTA2 GSG1L TRIM38 NBPF14 PROC POGLUT3 PCNX3 DORIP1 LIAT1
TMEM269 H3C11 CCDC192 NFILZ JHY TSBP1 TAFA1 GARIN1B ECRG4 TMEM266 NTMT2 HYCC2 H2BC9 MYL11 CPHXL2 BST1 MAP6D1 SYT10 FAM43A INO80B SLC25A18 CLDN1 MBD6 TFPI ZFP28
PXDNL LIPE KRTDAP KLF13 DPF3 SLC22A10 SLC22A17 FSIP1 AKAP3 PIGO KCNG2 LYSMD2 CDKL2 CDKL3 DUSP18 MYO18B SLC35A5 PP2D1 RGS20 ATP2B2 ZNF512B ZNF860 ZNF865 GNPDA2 FAS
PRRT3 DEPTOR ING1 CXCL16 PIGB CHTF8 FANK1 GRIN3A ACSM3 PDGFRB IL15 PLEKHN1 TMEM130 IFIH1 ENTPD4 HESX1 PDCD1 MRAS NTSR1 NFKB2 PCDHA10 SIRPA AOC3 CDC50B C2orf42
SLC24A1 CYP2B6 USHBP1 NAP1L2 ILDR2 IGF1 NTF3 CBX6 PTPN3 SCN11A TFAP2C DACT1 TMEM109 LRRC4B GLYATL1 TSNAXIP1 COPS7A EFHC2 CLIC2 IBA57 NLRC4 PDE2A COL28A1 PCYT2 SERINC2
OMG CNTNAP1 ONECUT1 LAD1 CPZ FEZF1 FBXL3 TDRD12 SCT KLF6 DYDC2 ZNF212 EFEMP2 CNR1 LAMB3 DNAH6 ATP7B NLGN3 HMSD HFE RIN1 C19orf18 RAPGEF3 BOK NKAIN4
VIPR2 SLIT1 GHRH ZFC3H1 ITGA4 ITGA5 CFI SIDT2 SEZ6L ADRA2A SGK2 ENO4 GRIK3 SLC14A2 ADRA1D TSLIG3C SMAGP BCORL1 EPHA3 SFN EPHA2 ARMCX5 C19orf84 CRYBA4 MGAT5B
CFAP61 BCAS1 ZNF514 POMT1 PTPN7 PBLD SLC28A1 FAT2 CTSA CTSF SPTLC3 FES REEP4 CEL COQ2 VASP BKGD SYNDIG1 SMS SETD1A SLC7A8 COQ5 SRPX DGCR6L XG
NDUFB8 PIK3AP1 NOLC1 PPTC7 TFAM PHF8 PPIL4 SLC52A2 ZNF248 CCDC3 ZFAT B4GALT4 MTIF3 PSKH1 ZNF407 SRGAP2B GLB1 ZNF302 FMN1 TNKS2 PPIC CHTF18 JKAMP VAMP2 EIF2B3
RBFOX3 SLC35F5 LEPR TRUB2 PATZ1 PDE3B NOP16 HERPUD2 EIF4ENIF1 OSTM1 LHFPL2 AQR TJP1 MICU1 LDB2 DENR SLC35E1 C5orf15 MYCN FAXDC2 EXOC7 SPP1 ZNF157 SBSPON MUC3A
NEDD1 TMEM64 SATL1 SLC35C1 UBE2V1 SLC25A40 MFAP3L HNRNPA1L3 ANK2 SRSF12 RMND1 LSM11 PPP1R1C CSTF2T RTCB INPP5D TTYH1 AURKC EPB41 FAM241B IKBKE H3C7 ENC1 RIMKLA HUNK
YWHAE RAP2C ACTR1B COQ8B JCAD P2RX5 FAABTP UBTD1 TMEM232 PRDM2 CYREN PLCH1 TMEM181 CERT1 IDE PTBP3 TLK1 MCC SCFD1 DYNC2I1 RBFOX1 ZNF90 TSLIG1 SNTG2 RPL37

Decreased expression (184):
XBP1, TERF2, ANKRD6, S100A4, URB2, IAH1, CDCA4, CUTC, SELENOT, EVA1C, HAGH, ZNF787, CCDC141, BLTP3A, UBE2F, BTD, STARD3NL, ZNF875, LMCD1, DCAF12, TERT, KCTD6, IFT38, IRAK1, PEMT,
SUSD1, TSEN34, CLPB, LYSMD4, TMEM186, WTIP, FADS3, ACTR1A, SMTN, TMEM87B, OFD1, CEP126, TRAM2, LMBRD2, NUDT12, DRG2, DCTD, USP51, PIGP, ZNF44, TCEAL2, BIVM, MED8, PDZD11, EHHADH,
ELMOD3, ZNF260, AARS2, NUDT8, RPP25, RASIP1, PKN3, NACC2, NFKBID, RHBDD2, L3MBTL2, SCN9A, HELB, SERPING1, SYT14, FBXL19, TSLIG2, BRMS1, RPRML, GTF2H4, PRELID3A, PCSK6, GPR37, CNNM3, DHRS11,
SLC1A1, AIF1, IFNGR1, RAB27A, GAMT, AP3B2, ZNF420, GBE1, SMPDL3B, PIGC, SDHAF1, CUEDC1, KCNK5, ZBTB2, RINL, EIF5A2, ARHGEF1, DNAJC18, PYCR2, TMEM11, ERCC5, BBS7, SPATA2, YRDC, LRP11,
TRIM65, LRFN1, PSMD8, EMG1, GBF1, C11orf58, NOSIP, RCL1, PITPNB, POLR1C, CRBN, SLC25A32, RIOK1, ZNF626, SLC6A16, TMEM70, SENP1, ZBED11, NES, ABLIM1, RNF217, SLC39A7, KSR1, DCTN4, ZNF593,
WDR11, APPL2, KLRG1, ID3, NMT1, CRABP1, NGRN, RNF220, POLR3D, HLA-C, EFTUD2, TACC2, PGAP4, PIM2, CEP152, SNX12, SEC23A, FSTL4, SLC45A4, SSH1, ATP8B1, LSM14B, RNF138, NDST1, KANK2,
SLC66A2, CYB5R4, TTC1, SALL3, FBXO9, TEAD2, CEP70, NPC1, VPS4A, ARHGAP17, NUP98, XYLT1, POLE2, CYCS, ZMYND19, COA5, IGFBP4, ANTXR1, SRSF7, TRIP10, RBIS, PPT1, MAML2, CDC34, UBE2Z,
PANK1, ILKAP, ZFP36L2, CHPF, SNX25, GNA12, RPL15, BCL2L1, CENPW
